sertaconazole-3550
Homo sapiens, Harmonizome dataset CMAP Signatures of Differentially Expressed Genes for Small Molecules

Set type: small molecule perturbation
Association: gene-small molecule associations by differential expression of gene following small molecule perturbation
Measurement: gene expression by microarray

Increased expression (98):
- ABCA2 (ATP binding cassette subfamily A member 2)
- AMT (aminomethyltransferase)
- ANKZF1 (ankyrin repeat and zinc finger peptidyl tRNA hydrolase 1)
- ANXA2P1 (annexin A2 pseudogene 1)
- AP2A2 (adaptor related protein complex 2 subunit alpha 2)
- APOL2 (apolipoprotein L2)
- ARID5A (AT-rich interaction domain 5A)
- ARR3 (arrestin 3)
- BDKRB2 (bradykinin receptor B2)
- C8A (complement C8 alpha chain)
- CADM3 (cell adhesion molecule 3)
- CAMK1 (calcium/calmodulin dependent protein kinase I)
- CCDC40 (coiled-coil domain 40 molecular ruler complex subunit)
- CCNP (cyclin P)
- CD1A (CD1a molecule)
- CD22 (CD22 molecule)
- CD58 (CD58 molecule)
- CDC25C (cell division cycle 25C)
- CDC42EP1 (CDC42 effector protein 1)
- CELP (carboxyl ester lipase pseudogene)
- CFAP410 (cilia and flagella associated protein 410)
- CHRNA4 (cholinergic receptor nicotinic alpha 4 subunit)
- CHRNA6 (cholinergic receptor nicotinic alpha 6 subunit)
- CLCN6 (Cl-/H+ antiporter 6)
- CLCNKB (chloride voltage-gated channel Kb)
- CLEC2B (C-type lectin domain family 2 member B)
- CNN1 (calponin 1)
- CNTNAP2 (contactin associated protein 2)
- CTIF (cap binding complex dependent translation initiation factor)
- CTSZ (cathepsin Z)
- CYP26A1 (cytochrome P450 family 26 subfamily A member 1)
- CYP2C9 (cytochrome P450 family 2 subfamily C member 9)
- EN2 (engrailed homeobox 2)
- ENPP2 (ectonucleotide pyrophosphatase/phosphodiesterase 2)
- FBXO21 (F-box protein 21)
- FBXO41 (F-box protein 41)
- FETUB (fetuin B)
- FKBP8 (FKBP prolyl isomerase 8)
- GHRHR (growth hormone releasing hormone receptor)
- GNAO1 (G protein subunit alpha o1)
- GPD2 (glycerol-3-phosphate dehydrogenase 2)
- GRIN1 (glutamate ionotropic receptor NMDA type subunit 1)
- H1-5 (H1.5 linker histone, cluster member)
- HLA-DQB1 (major histocompatibility complex, class II, DQ beta 1)
- HNF1B (HNF1 homeobox B)
- HOMER3 (homer scaffold protein 3)
- HPSE2 (heparanase 2 (inactive))
- HR (HR lysine demethylase and nuclear receptor corepressor)
- IFNA14 (interferon alpha 14)
- INHBE (inhibin subunit beta E)
- INPP5B (inositol polyphosphate-5-phosphatase B)
- ITGAX (integrin subunit alpha X)
- KERA (keratocan)
- KLHL22 (kelch like family member 22)
- LAMC2 (laminin subunit gamma 2)
- LDB3 (LIM domain binding 3)
- LEPR (leptin receptor)
- LMAN1 (lectin, mannose binding 1)
- MAN1C1 (mannosidase alpha class 1C member 1)
- MAST2 (microtubule associated serine/threonine kinase 2)
- MCPH1 (microcephalin 1)
- MCTP2 (multiple C2 and transmembrane domain containing 2)
- MMP25 (matrix metallopeptidase 25)
- MPZ (myelin protein zero)
- MYH13 (myosin heavy chain 13)
- NEIL1 (nei like DNA glycosylase 1)
- NEURL1 (neuralized E3 ubiquitin protein ligase 1)
- NF2 (NF2, moesin-ezrin-radixin like (MERLIN) tumor suppressor)
- NMRK2 (nicotinamide riboside kinase 2)
- NTF3 (neurotrophin 3)
- OBSCN (obscurin, cytoskeletal calmodulin and titin-interacting RhoGEF)
- OSBP2 (oxysterol binding protein 2)
- P2RY1 (purinergic receptor P2Y1)
- PGGHG (protein-glucosylgalactosylhydroxylysine glucosidase)
- PLEKHF1 (pleckstrin homology and FYVE domain containing 1)
- PLN (phospholamban)
- PML (PML nuclear body scaffold)
- POFUT1 (protein O-fucosyltransferase 1)
- PPARD (peroxisome proliferator activated receptor delta)
- PPP2R1B (protein phosphatase 2 scaffold subunit Abeta)
- PTAFR (platelet activating factor receptor)
- PTN (pleiotrophin)
- RALGPS1 (Ral GEF with PH domain and SH3 binding motif 1)
- RCAN3 (regulator of calcineurin 3)
- SIGLEC8 (sialic acid binding Ig like lectin 8)
- SLC5A2 (solute carrier family 5 member 2)
- SLC7A11 (solute carrier family 7 member 11)
- SLC7A8 (solute carrier family 7 member 8)
- SOS2 (SOS Ras/Rho guanine nucleotide exchange factor 2)
- SPON1 (spondin 1)
- SPTBN1 (spectrin beta, non-erythrocytic 1)
- STK11 (serine/threonine kinase 11)
- TBR1 (T-box brain transcription factor 1)
- TNC (tenascin C)
- WDR1 (WD repeat domain 1)
- ZNF385D (zinc finger protein 385D)
- ZNF419 (zinc finger protein 419)
- ZNF639 (zinc finger protein 639)

Decreased expression (100):
ACADSB ACO1 AHDC1 ANKFY1 ASAP1-IT1 ASPHD1 B3GALT4 BAHD1 C5AR2 CCDC69 CCNO CDK3 CLCN5 CNGB3 CORT DDX54 DNAJC3 DNMT3A ERN2 EVPL F2R FAAH FBXL7 FBXO22 FMO4
GALNT14 GINS4 GLB1L2 GLCE GLI3 GMPPA GNAZ GUSBP3 H1-4 HPS6 HTR1E IFT140 IGFLR1 IL17RA IRF6 JUNB LHX1 LINC00597 LMO2 LOC390998 LY6G5C MAP1S MBNL3 MPP3 MRPS18C
MSX1 MT1HL1 MTG1 MYO1F NBEAL2 NPFFR1 NSMF NT5DC3 OR7E156P PADI1 PHC1 PIM2 PITX2 PLA2G10 PLEKHA6 PMP22 POTEKP PPFIA3 PRMT7 PRPH PSMB10 QTRT1 RASA2 RNF19A ROM1
SCAI SIRT6 SKA1 SMPD2 SPRYD7 TIMELESS TMC7 TMEM209 TMEM254 TMEM53 TMSB15A TRAPPC13 TSSC4 TUBA3C TUBGCP5 VASH2 WARS2 WLS ZBTB39 ZCWPW1 ZNF324 ZNF35 ZNF428 ZNF652 ZNF721
